Gene set: CPC012 ASC 24H-t7765-10.0
Species: Homo sapiens
Database: Enrichr library LINCS L1000 Chem Pert
Set type: genes differentially expressed after treatment with a drug or compound
Resource: https://clue.io/

Up-regulated or higher (129):
- ABHD4 (abhydrolase domain containing 4, N-acyl phospholipase B)
- ACSF2 (acyl-CoA synthetase family member 2)
- ADCYAP1 (adenylate cyclase activating polypeptide 1)
- ADIPOR2 (adiponectin receptor 2)
- ADRA2A (adrenoceptor alpha 2A)
- ADSS2 (adenylosuccinate synthase 2)
- AGO2 (argonaute RISC catalytic component 2)
- ALDH3A1 (aldehyde dehydrogenase 3 family member A1)
- ALOX5AP (arachidonate 5-lipoxygenase activating protein)
- ANAPC5 (anaphase promoting complex subunit 5)
- ANKRD2 (ankyrin repeat domain 2)
- APRT (adenine phosphoribosyltransferase)
- ARG2 (arginase 2)
- ARHGEF6 (Rac/Cdc42 guanine nucleotide exchange factor 6)
- ARID1A (AT-rich interaction domain 1A)
- ARID5B (AT-rich interaction domain 5B)
- ASB4 (ankyrin repeat and SOCS box containing 4)
- ASCC1 (activating signal cointegrator 1 complex subunit 1)
- ASGR1 (asialoglycoprotein receptor 1)
- ATP2B2 (ATPase plasma membrane Ca2+ transporting 2)
- ATP6V1C1 (ATPase H+ transporting V1 subunit C1)
- BCAP29 (B cell receptor associated protein 29)
- BCAS3 (BCAS3 microtubule associated cell migration factor)
- BLNK (B cell linker)
- BLOC1S1 (biogenesis of lysosomal organelles complex 1 subunit 1)
- C1orf56 (chromosome 1 open reading frame 56)
- C6orf62 (chromosome 6 open reading frame 62)
- CACNG4 (calcium voltage-gated channel auxiliary subunit gamma 4)
- CASP6 (caspase 6)
- CAV2 (caveolin 2)
- CCL25 (C-C motif chemokine ligand 25)
- CCNF (cyclin F)
- CD40 (CD40 molecule)
- CDADC1 (cytidine and dCMP deaminase domain containing 1)
- CDC25C (cell division cycle 25C)
- CDHR1 (cadherin related family member 1)
- CERS4 (ceramide synthase 4)
- CFH (complement factor H)
- CGGBP1 (CGG triplet repeat binding protein 1)
- CHRD (chordin)
- CIDEC (cell death inducing DFFA like effector c)
- CLOCK (clock circadian regulator)
- CNKSR1 (connector enhancer of kinase suppressor of Ras 1)
- COQ8A (coenzyme Q8A)
- COX7A2 (cytochrome c oxidase subunit 7A2)
- CRTAP (cartilage associated protein)
- CRY2 (cryptochrome circadian regulator 2)
- CSF2RA (colony stimulating factor 2 receptor subunit alpha)
- DCAF11 (DDB1 and CUL4 associated factor 11)
- DCSTAMP (dendrocyte expressed seven transmembrane protein)
- DDX47 (DEAD-box helicase 47)
- DECR2 (2,4-dienoyl-CoA reductase 2)
- DNMT3L (DNA methyltransferase 3 like)
- DPM2 (dolichyl-phosphate mannosyltransferase subunit 2, regulatory)
- DSE (dermatan sulfate epimerase)
- DSG1 (desmoglein 1)
- DTNA (dystrobrevin alpha)
- E2F2 (E2F transcription factor 2)
- EHD2 (EH domain containing 2)
- EPB41L3 (erythrocyte membrane protein band 4.1 like 3)
- EPN2 (epsin 2)
- ERLIN1 (ER lipid raft associated 1)
- ESR1 (estrogen receptor 1)
- ETF1 (eukaryotic translation termination factor 1)
- FBXL5 (F-box and leucine rich repeat protein 5)
- FLT1 (fms related receptor tyrosine kinase 1)
- FOXF1 (forkhead box F1)
- FOXRED2 (FAD dependent oxidoreductase domain containing 2)
- FRS3 (fibroblast growth factor receptor substrate 3)
- GAD2 (glutamate decarboxylase 2)
- GAR1 (GAR1 ribonucleoprotein)
- GJD2 (gap junction protein delta 2)
- GNG12 (G protein subunit gamma 12)
- GRM4 (glutamate metabotropic receptor 4)
- GTF2F1 (general transcription factor IIF subunit 1)
- GTF2H2B (general transcription factor IIH subunit 2B (pseudogene))
- GTSE1 (G2 and S-phase expressed 1)
- GYG1 (glycogenin 1)
- H4C1 (H4 clustered histone 1)
- HAO1 (hydroxyacid oxidase 1)
- HAVCR1 (hepatitis A virus cellular receptor 1)
- HESX1 (HESX homeobox 1)
- HSD17B11 (hydroxysteroid 17-beta dehydrogenase 11)
- HSPG2 (heparan sulfate proteoglycan 2)
- IL16 (interleukin 16)
- INHBE (inhibin subunit beta E)
- INPP5D (inositol polyphosphate-5-phosphatase D)
- ITSN2 (intersectin 2)
- KCND3 (potassium voltage-gated channel subfamily D member 3)
- KRT16 (keratin 16)
- LHCGR (luteinizing hormone/choriogonadotropin receptor)
- LYRM1 (LYR motif containing 1)
- MAGOHB (mago homolog B, exon junction complex subunit)
- MVB12B (multivesicular body subunit 12B)
- NISCH (nischarin)
- NR0B2 (nuclear receptor subfamily 0 group B member 2)
- NTRK2 (neurotrophic receptor tyrosine kinase 2)
- NUDT2 (nudix hydrolase 2)
- NUP98 (nucleoporin 98 and 96 precursor)
- PDE4DIP (phosphodiesterase 4D interacting protein)
- PKP3 (plakophilin 3)
- PPFIBP2 (PPFIB scaffold protein 2)
- PPIA (peptidylprolyl isomerase A)
- PPP1R14B (protein phosphatase 1 regulatory inhibitor subunit 14B)
- PRB1 (proline rich protein BstNI subfamily 1)
- PRKAG2 (protein kinase AMP-activated non-catalytic subunit gamma 2)
- PRLH (prolactin releasing hormone)
- PTMA (prothymosin alpha)
- RALGDS (ral guanine nucleotide dissociation stimulator)
- RASGRF1 (Ras protein specific guanine nucleotide releasing factor 1)
- RBM15B (RNA binding motif protein 15B)
- RPA2 (replication protein A2)
- SDHAF3 (succinate dehydrogenase complex assembly factor 3)
- SGF29 (SAGA complex associated factor 29)
- SIGLEC8 (sialic acid binding Ig like lectin 8)
- SMC1A (structural maintenance of chromosomes 1A)
- SPICE1 (spindle and centriole associated protein 1)
- STUB1 (STIP1 homology and U-box containing protein 1)
- SYK (spleen associated tyrosine kinase)
- TMEM267 (transmembrane protein 267)
- TNC (tenascin C)
- TNFAIP8 (TNF alpha induced protein 8)
- TRPM3 (transient receptor potential cation channel subfamily M member 3)
- TUBB6 (tubulin beta 6 class V)
- USP14 (ubiquitin specific peptidase 14)
- VEGFA (vascular endothelial growth factor A)
- WIPI1 (WD repeat domain, phosphoinositide interacting 1)
- XBP1 (X-box binding protein 1)
- ZNF132 (zinc finger protein 132)

Down-regulated or lower (98):
- ACAD8 (acyl-CoA dehydrogenase family member 8)
- ADAMTS7 (ADAM metallopeptidase with thrombospondin type 1 motif 7)
- AGBL5 (AGBL carboxypeptidase 5)
- AMACR (alpha-methylacyl-CoA racemase)
- AMH (anti-Mullerian hormone)
- ANKRA2 (ankyrin repeat family A member 2)
- APC2 (APC regulator of Wnt signaling pathway 2)
- APMAP (adipocyte plasma membrane associated protein)
- ARFGAP1 (ARF GTPase activating protein 1)
- ARHGAP28 (Rho GTPase activating protein 28)
- ARL6IP1 (ARL6 interacting reticulophagy regulator 1)
- ASGR2 (asialoglycoprotein receptor 2)
- ATP5MJ (ATP synthase membrane subunit j)
- BAD (BCL2 associated agonist of cell death)
- BATF (basic leucine zipper ATF-like transcription factor)
- BCAT1 (branched chain amino acid transaminase 1)
- BCLAF1 (BCL2 associated transcription factor 1)
- BHLHE40 (basic helix-loop-helix family member e40)
- BZW1 (basic leucine zipper and W2 domains 1)
- C1QA (complement C1q A chain)
- C1QB (complement C1q B chain)
- CA12 (carbonic anhydrase 12)
- CA4 (carbonic anhydrase 4)
- CADM4 (cell adhesion molecule 4)
- CALR (calreticulin)
- CALY (calcyon neuron specific vesicular protein)
- CAP2 (cyclase associated actin cytoskeleton regulatory protein 2)
- CBFA2T2 (CBFA2/RUNX1 partner transcriptional co-repressor 2)
- CCNO (cyclin O)
- CDC14B (cell division cycle 14B)
- CDC40 (cell division cycle 40)
- CDK10 (cyclin dependent kinase 10)
- CDK2 (cyclin dependent kinase 2)
- CDK2AP1 (cyclin dependent kinase 2 associated protein 1)
- CENPC (centromere protein C)
- CFAP410 (cilia and flagella associated protein 410)
- CHPF2 (chondroitin polymerizing factor 2)
- CIZ1 (CDKN1A interacting zinc finger protein 1)
- CLDN4 (claudin 4)
- CLTA (clathrin light chain A)
- CLTCL1 (clathrin heavy chain like 1)
- COL11A2 (collagen type XI alpha 2 chain)
- COL5A1 (collagen type V alpha 1 chain)
- COPZ2 (coat protein complex I subunit zeta 2)
- CPNE6 (copine 6)
- CR2 (complement C3d receptor 2)
- CREBL2 (cAMP responsive element binding protein like 2)
- CRYAB (crystallin alpha B)
- CTNND1 (catenin delta 1)
- CTTN (cortactin)
- DFFB (DNA fragmentation factor subunit beta)
- DKC1 (dyskerin pseudouridine synthase 1)
- DLGAP1 (DLG associated protein 1)
- DNAJC1 (DnaJ heat shock protein family (Hsp40) member C1)
- DNAJC22 (DnaJ heat shock protein family (Hsp40) member C22)
- DNAJC9 (DnaJ heat shock protein family (Hsp40) member C9)
- DSG2 (desmoglein 2)
- EDRF1 (erythroid differentiation regulatory factor 1)
- EEF1D (eukaryotic translation elongation factor 1 delta)
- EGFL6 (EGF like domain multiple 6)
- EIF4E2 (eukaryotic translation initiation factor 4E family member 2)
- EML3 (EMAP like 3)
- ENPP1 (ectonucleotide pyrophosphatase/phosphodiesterase 1)
- EPPK1 (epiplakin 1)
- EPS8L1 (EPS8 signaling adaptor L1)
- EPS8L2 (EPS8 signaling adaptor L2)
- ERAL1 (Era like 12S mitochondrial rRNA chaperone 1)
- ESRRA (estrogen related receptor alpha)
- ETV5 (ETS variant transcription factor 5)
- GABRR2 (gamma-aminobutyric acid type A receptor subunit rho2)
- GADD45B (growth arrest and DNA damage inducible beta)
- GAPDH (glyceraldehyde-3-phosphate dehydrogenase)
- GHR (growth hormone receptor)
- GRN (granulin precursor)
- HDAC6 (histone deacetylase 6)
- HLA-DMA (major histocompatibility complex, class II, DM alpha)
- HMGCS1 (3-hydroxy-3-methylglutaryl-CoA synthase 1)
- JMJD7 (jumonji domain containing 7)
- KLHL21 (kelch like family member 21)
- LINC00652 (long independently transcribed non-coding RNA 652)
- LINC01565 (long independently transcribed non-coding RNA 1565)
- LRRC15 (leucine rich repeat containing 15)
- NAXD (NAD(P)HX dehydratase)
- NQO1 (NAD(P)H quinone dehydrogenase 1)
- NTRK2 (neurotrophic receptor tyrosine kinase 2)
- PAICS (phosphoribosylaminoimidazole carboxylase and phosphoribosylaminoimidazolesuccinocarboxamide synthase)
- PLPP1 (phospholipid phosphatase 1)
- PPP1R13B (protein phosphatase 1 regulatory subunit 13B)
- PSPH (phosphoserine phosphatase)
- RNMT (RNA guanine-7 methyltransferase)
- SEC63 (SEC63 protein translocation regulator)
- SH3BP5 (SH3 domain binding protein 5)
- SLC5A6 (solute carrier family 5 member 6)
- SPP1 (secreted phosphoprotein 1)
- SRC (SRC proto-oncogene, non-receptor tyrosine kinase)
- STAT5B (signal transducer and activator of transcription 5B)
- STUM (stum, mechanosensory transduction mediator homolog)
- ZMYM2 (zinc finger MYM-type containing 2)
